TRPM2 knockdown 96h MCF7
Homo sapiens, Enrichr library L1000 Kinase and GPCR Perturbations

Set type: genes differentially expressed after knockdown, knockout, mutation or overexpression of the named gene
Resource: https://clue.io/

Up-regulated or higher (300):
OR5I1 RIOK3 SQSTM1 AATF GTPBP2 ARFGAP3 MRPS10 PIK3R3 TUFT1 LLPH ASCL3 PITX3 GNB1L FAM114A2 UTS2 CETN1 HDAC11 GHRH DOP1B ZNHIT6 SUPT7L FOXN3-AS2 CALCR NIPSNAP3B CFHR5
SSX7 ZBTB16 ATG5 KRTAP1-3 MCHR1 IL22 RFX1 DNAJB4 KXD1 ZNF154 HDAC4 SLC9A3 ARHGAP5 POU6F2 GRIN2A COQ8A ZNF280A SMIM2 TMEM212 HOXD10 CCL13 KALRN MTOR FRMPD4 LYVE1
NOTCH1 SLC25A14 STATH ACOT11 RACK1 NCR1 HSP90B1 KCNJ5 PLA2G5 KCNV1 PRPF6 SUGP2 NYX BZW2 LINC02249 ARPIN EDA ESRRA TACR2 ASAP2 RSPH6A PDE4A KIR3DL1 GPR68 HCN4
SNX29 H3C7 PAFAH1B1 LOC100093698 NGB RNF40 CNKSR2 RCVRN QTRT1 ABCD1 TAAR3P ZNF223 NR5A1 CDK10 PDHX IBTK RGS7 DTNA MYL12B ZNF440 MOBP HOXD11 CASP2 BCL2L2 KLHL4
GLRA2 GNAT1 GJA5 NDUFS2 GRP LOC100507619 CD22 TMPRSS4 UGGT2 RASA2 SIRT5 CNIH3 CCDC71 PPY2P NDST3 CD209 NPAS2 ULK1 NMUR1 ADAMTS12 CEP41 B3GALT5 SPAM1 FGF16 LOC100130331
CPVL NAT8B PRKN SLC4A1 WNK1 PMAIP1 MGC4859 FLJ42627 BBS10 OR12D3 CTAGE9 DOT1L CRKL ZNF324 IL17A HOXB8 UNC119B TUBA8 CATSPERG GNG13 OTOF C11orf58 IL13 STAM2 APOL3
ZBTB3 GLYAT LOC100505960 CATSPERZ NDUFA5 CCDC121 PMM1 ME3 STEEP1 PRKACA MANEA VSTM4 SLC4A5 YIPF4 CTC1 MISP NPBWR2 LOC92249 ATP6V1B1 MYO7B POLR2A PLEKHA8P1 ZNF226 EIF3D PTPN14
CNOT3 KIR2DL3 STXBP5L AVPR1A DRC11 ATXN8OS GAD2 UROD MIER2 C5AR2 TMEM123 LOC100286895 DNAJB5 BCAT1 JHY POLRMT MOGAT2 NMT1 CRYZ MYO9B PRDM10 PRKX SLC6A5 TERT TRDV3
LTBR KLHL22 SYT12 PAK5 VAMP4 ATXN2L PAPPA2 PRR14L S1PR2 CDK7 H2BC11 CYSLTR2 LCOR DLGAP2 ZNF395 RNF185 LINC01565 NRAP LRRC37BP1 GPATCH2L GABRQ LUZP4 CLEC4M OPN1SW NUDT7
MAP4K5 HNF4A BMX SLC19A3 CTNNA1 SMAD2 DDA1 IKZF2 R3HDM1 GGT5 LZTS1 PCDH11Y FN3K SPIN2A CTDSPL MAPRE3 TAFAZZIN UNC93A TAS2R13 RASGRF1 MAN2A2 GLI2 SLC12A1 AAMDC H2AJ
MMP24 CEBPD FOXD3 PSORS1C1 NDUFV2 CUEDC1 CC2D2B CEBPE RTCA DNAJC6 INHBC TRIM48 PDPK1 AQP7 FFAR3 APOBEC2 KCNJ1 CCPG1 GPR173 HR44 PROZ GPC1 PEX5L UMOD DCAF1
ZNF692 ADORA1 CEP70 ELOA2 EIF4H OR7C1 PRKAG2 SPART TSC22D3 VPS13B LINC01587 THRB AMBN TP53AIP1 RFXAP RABGGTB TAS2R16 PPARA RAB40B AMOT ITGB1BP1 RALGPS1 HTR1A CSRP1 PDK2

Down-regulated or lower (300):
PDX1, EDDM3A, DKFZP434A062, NFYC, DPF2, VIP, GPAA1, ZNF282, CANT1, GPSM3, PCYT2, MBL1P, DPF1, DDX28, ARHGAP1, CSF3, SIPA1, SLCO5A1, PHF11, BTD, YTHDF3, SULT4A1, FAAP100, GNB1, CA5BP1,
EIF5, TLX2, SSTR5, OXT, OR7E156P, ICMT, POMT2, RPLP1, SLC25A31, SPHK2, TRIM26, TRPC4AP, NUP210, HUNK, SRSF4, HERC3, BOP1, MAGED1, VPS39, DEFB126, TBC1D29P, OGG1, EDC4, TMEM106C, CEMP1,
CDKAL1, MAP3K10, CBX2, SDHB, NCKIPSD, PHLDB1, INO80D, ARMC7, PDK3, NDUFB1, POU6F1, PSD4, NACA2, SPEF1, OSGEPL1, TIPARP, GSDMD, LANCL1, DNAJA4, ENDOU, U2SURP, NDUFAF5, LRRC41, NDUFS7, PPP4R4,
ZFHX2, CRYGB, AQP8, EPB41L3, GEMIN7, IARS2, POLR2I, GSN-AS1, C2CD5, PARP1, STUB1, ENOPH1, LRRC14, VWA7, SRSF3, LDHAL6B, EMC9, FAM114A1, RPS4X, TGIF2, NAA15, RBMY2FP, ZFP64, LSM3, SEMA6A,
INE1, BCL7C, GRIP1, SBSPON, TP53TG5, LEMD3, ZFHX3, NOP16, RHOT2, ATP2B3, TMEM109, EXOSC2, PDSS2, OSBP2, LLGL2, BACE1, SMYD5, IZUMO4, RECQL5, RBPJL, DCLK2, CREB1, IDI1, KERA, LYPLA1,
CACNG4, HMGA2, DHTKD1, MIIP, LYPLA2P1, HIPK1, WDR74, MYO1C, PDE6A, DENND3, HTR1D, SPAG11A, ERG28, AK5, IVD, FGF5, TRMT5, ADM2, PI4KB, ETV2, AKAP4, FKBP2, FTCD, THAP11, AP1S1,
IRGC, ELF2, PRAMEF11, SAMHD1, WNT8B, EIF4EBP2, MDN1, SCN11A, TMEM50A, CDH18, RPL23A, ATRNL1, SPDL1, ART3, JPT2, ARID3B, FGF6, FNDC3B, FBXL8, NELFCD, NPY2R, RMI1, GPR65, MGAT5, SEC24A,
TAF2, RPP30, LRCH4, GABRB2, SPRED2, MLN, MED16, USP8, TNP2, RAD9A, FAM131B, YIPF1, HCFC1, UBR4, TCL6, SNTB2, GIGYF2, SPOUT1, LIMS2, HGH1, NFKB1, F12, RNF220, TWF2, INTS5,
CFL1, TRBV10-2, BCLAF1, RPLP0, RPL41, CLUL1, NOC2L, TEDAR, NFKBIB, WIPF2, IKZF4, NFKBIA, CDK17, SYDE1, TADA3, KRT84, NIN, SMO, ENTPD2, STMN1, NECAB3, IRF4, ARF3, HAPLN2, KATNB1,
PIGH, BMP2K, GPR45, FGF23, PRLH, ZDHHC3, C13ORF41, GRIK5, RPS10, GPR27, SOX1, KCNC3, LZTR1, FZD7, TAPT1, EXOSC9, MRPS15, XPA, WDR18, ABCB9, NR6A1, TMED1, HDAC1, RPL35A, RBM5,
DLEU1, NUP93, PPP2R1A, HMGXB3, C1orf21, SLC35C1, RIF1, KIR2DS5, RPS12, MAGEA11, B3GAT3, S100A4, PKNOX2, UCP3, POLD2, OPA3, GANAB, CDK4, SLC8B1, AKR7A2, ODC1, ZBTB7C, CARMIL1, PBRM1, E2F2,
SLCO2B1, RMND5B, ELP6, KRT3, TFR2, CHUK, PRKCD, PAX3, ITGA3, PRR7, GPATCH1, NXT1, GLP1R, HACD3, UROS, HRH2, POLG2, FGFR1, MTHFR, CNPY2, PCDHA2, MTO1, RNF13, RPS24, CALR
